Gene list: Hydroxyurea-400 mg/kg in Saline-Rat-Liver-3d
Species: Rattus norvegicus
Database: Enrichr library DrugMatrix
Set type: genes differentially expressed in rat or human cells and tissues after a compound
Resource: https://ntp.niehs.nih.gov/drugmatrix/

Up-regulated or higher (331):
Akr1d1, Stmp1, Rrp7a, Usp2, Isyna1, Fasn, Grem1, Hand1, Creld2, Selenow, Hpn, Dohh, Eif3g, Uqcc2, Adam10, Sars1, Slc17a5, Col18a1, Gemin6, Vps33b, Dhrs1, Tsku, Serpini2, Yipf5, Msmo1,
Apc, Arf5, Eci3, Tln2, Adra1d, Slc2a2, Acly, Peli1, Mrpl18, Ppp1ca, Pabir1, Ace, Serf2, Ctsh, Ephx1, Gys2, Eif2s1, Rcl1, Tmem205, ARD1, Apoc1, Akap4, G0s2, Ncoa3, Rpl35a,
Stbd1, Hspb8, Timm13, Timcc, Ptgis, Xirp1, Olr1, Slc37a4, Leng9, Plau, Adra2b, Gsta2, Slc7a7, RT1-Da, Yrdc, Asic3, Psmb3, Cdc45, Katnbl1, Tmem126a, Gfra3, Sdf2l1, Tmed10, C9, Hspa8,
Ap2b1, Stat2, Emc6, Erlin1, Psmb7, Hgs, Atp7b, Micu2, Uox, Slc25a20, Rnd2, Hmgcs1, Atp5mc3, Nr0b2, Hrg, Haao, Pdia4, Iah1, Tst, Mecp2, Dnajc15, Naxd, Bri3, Rps17, Hmgcr,
Cstb, Ccdc86, Nupr1, Id3, Atp6v1c1, Ndufb7, Herpud1, Dcxr, Cyp51, Ssna1, Nradd, Arl1, Fmo1, Hspe1, Galnt5, Mgst1, Jagn1, Mgat1, Dusp2, Glyatl2, Gsta3, Fh, Ibsp, Comt, Sec11a,
Cyb5a, Gabrr3, Mrpl17, Tnf, Ndufb8, Cyp7a1, Ccng1, Alb, Tmem218, Eif4a1, Atad2, Eef1b2, Sdc2, Grm7, Amigo3, Naxe, Fth1, P4hb, Bkgd, Psmc4, Unc5a, Manf, C18h18orf32, Psma2, Txn1,
Sub1, Bacc1, Slc38a3, Syt11, Arg1, Ywhag, Bola1, Pebp1, Tmem97, Sult1e1, Sephs2, Serpina10, Pbld1, Hsd17b2, Swi5, Cckar, Adh1c, Mrps24, Zp3, Map2k5, Mrps5, Eif2s2, Mgmt, Rps3a, Acaa1b,
Pon1, Ghdc, Prpsap2, Psmd6, Isca2, Arhgap8, Mvd, Zfp787, Slpi, Pkd2, Cd74, Bsg, Mesd, Mapk14, Lcat, Timm23, Fam111a, Cd302, Rps15, Urah, Erp29, Vps29, C1h11orf58, Desi2, Numb,
Eif4ebp1, Tmem256, C8b, Cpb2, Itm2c, Idi1, Adora1, Gstt3, B3gnt7, Cyp2e1, Mvk, Snrnp25, Decr1, Tpsb2, Maml3, Khk, Cyp1a1, Ugt2b15, Cfi, Dph3, Sult1b1, Nipsnap1, Cpt1a, Mat1a, Uxt,
Prdx4, Apoa1, Mbl1, Mpst, Pom121, Rpl10a, Mcpt1, Pld2, S100a16, Rps10, Cyp17a1, Serpina3m, Slc25a10, Tnfrsf11b, Hcfc1r1, Gnmt, Psmb2, Ldlr, RGD1565157, Hspb3, Ubqln4, Vtn, Cox7a2l, Rpl6, Perp,
Rpl23, Ubl4a, Orm1, Hprt1, Rps20, Hsd17b10, Ccr5, Arhgef7, Capn9, Odc1, Cldn3, Rps19, Mrnip, Pgap6, Uqcrh, Ndufb11, Dao, Ppm1f, Cmc1, Spon2, Washc3, Tat, Stap2, Mif, Timm8a1,
Gdf15, Nedd8, Tmem14c, Grpel1, Clpp, Gatad2b, Cox7b, Anapc11, Rps11, Sec31a, Sod1, Kcna2, Tmem176a, Pdia3, Mtch2, Rpl18, Ciao2a, Zfp354a, Nsa2, Lage3, Mcrip2, Cox14, Prdx1, Pth2r, Tnfsf12,
Msrb1, Psme1, Mcee, RGD1561181, S100b, Sar1b, Myd88, Chrna1, Rai14, Abtb2, Slc6a18, Cops9, Pfkfb1, Fetub, Polr2i, Vps51, Smad5, Adra1b, Tmt1a, Tbca, Lamtor1, Fkbp11, Amacr, Sap18, Immt,
Lss, Rps6, Rpl32, Rbm8a, Hoga1, Pnck

Down-regulated or lower (269):
Papss2 Sc5d Nptxr Apoa2 Psma5 Dram2 Dab2ip Apoe Slc22a18 Otc UGT1A6 Gjb1 Hibadh Crot Mgat4b Serping1 Slco2b1 Glod5 Maob Ca3 Gckr Wbp1l Dpp4 Pgk1 Sult1a1
Pacc1 Lipc Txnip Cept1 Rpl10 Psmg1 Acox2 Tmed2 Slc39a8 C13h1orf115 Arap1 C5l1 Rcbtb2 Clpx Abcc6 Stt3b Ppp1cb Ebp Atp1b1 Pdia5 Pnp Tmed9 Cp Stac3 Dgat2
Avpr1a Depp1 Smpd1 Ppie Rnf130 Osgin1 Diaph1 Hadh Csrp1 Rida Rsl1d1 Zfand6 Zfp36l1 Slc25a30 Cavin3 Aadac Srd5a1 Notch2 Egfr Ybx3 RGD1564906 Bckdhb Tubb4b Kank1 Upb1
Hmgn1 HSD3B Abcc2 Cbs Hspa5 Acaa2 Pck1 Pecr Tacr1 Shfl Lypla1 Cmtr1 Pkdcc Ammecr1l Cmpk1 Ftcd Pts Tsc22d1 Ube2b Nr1h4 Marchf6 Etfb Ppp1r3c Man1a1 Echs1
Napa Rnf128 G6pc1 Akr1c14 Aldh6a1 Pmvk Alcam Irf2bpl Cd14 Ei24 SULT1C1 Cyp3a23-3a1 CES5 Pcbp1 Gstm1 Ldha Ncl-ps1 Acadm Ahcy Rbm39 Carhsp1 Litaf Lypla2 Adora3 Azgp1
Atp5f1a Serpina3n Chmp5 Gamt Sult2a1 Selenof Nrep Tgm2 Pgrmc1 Selenop Psme4 Pon2 Rps8 Cyp3a18 Cxcl12 Mrfap1 Aldh3a2 Ccdc47 Lhpp Apoa5 Adtrp Serpind1 Sypl1 Gucy1b2 Abhd2
Pnrc1 Rbis Ankrd13c Rnase4 Vkorc1 Kynu C1qa Cnppd1 Ppdpf Slc19a2 Ddc Usp47 Cth Serpina3c Mogs Phb2 Nme3 Cyp1a2 Lman1 Gbe1 Fabp1 Atg12 Abcb11 Nudt4 Slc6a13
Clp1 Plpp3 Cyp2f4 Tmed7 Fads2 Prodh2 LOC685548 Fcna Ubl3 Sdhb Rdh7 Ldhal1 Dmgdh Fads1 Sumo3 Apcs Ccl6 Tpt1 Papolb Eef2 Tent2 Mpnd Sigmar1 Prlr Slc10a1
Rmnd5a Slc16a1 Macroh2a1 Nlgn2 F10 Crem Psme2 Eif5 Ces1c Insig2 Dpyd Xpo7 Cdh1 Nfe2l2 Amfr Aadat Adss2 C2 Glul Mal2 Copz1 Mtarc1 Cycs Cul3 Popdc2
Hmga2 Son Pigr LOC120101643 Nos2 Ethe1 Cxxc5 Hsd17b6 Ang Dhtkd1 Atp6ap2 Sert1 Adi1 Itih3 Nipsnap3a Scp2 Lcn2 Aox1 St3gal6 Vegfa Nit1 C1qc Tmem135 Alas2 Prph
Znrf1 Ugdh Hnrnpm Gk Rpl12 Tgoln2 Pgrmc2 Mpc1 Hao2 Cyp2c11 Fbxo9 Rbp1 Cyp2c6 Sparc Cmbl Oas1k Cyp2c22 Cdc50a Tars1
